# BRD-K53610452_-666_MCF7_6.0_h_10.0_um

Organism: Homo sapiens
Source: Harmonizome dataset LINCS L1000 CMAP Signatures of Differentially Expressed Genes for Small Molecules
Set type: small molecule perturbation
Association: gene-small molecule associations by differential expression of gene following small molecule perturbation
Measurement: gene expression by L1000 assay

Increased expression (52):
BMP4, PTGS1, TGFBI, KLK5, AZGP1, HMGCS1, CYP51A1, MAN1A1, TIMM9, CHAC1, SLC2A6, EPB41L2, HSPA8, CLC, 1060P11.3, GREM1, EDN1, FADS2, INSIG1, S100P, APOD, MT1M, EPCAM, A2M, SEMA3C,
TRIB3, CCNG2, ATP10D, CD24, SLC12A2, DHCR7, GPM6B, CDK6, CCN2, ISLR, FDPS, HEPH, RTN2, FILIP1L, SCD, SYT1, ATP2A3, ROBO1, HSPA6, DDIT4, OSBPL10, CRABP2, HPGD, LTB, FCER1A,
GSDMB, LSS

Decreased expression (20):
- IFIT1 (interferon induced protein with tetratricopeptide repeats 1)
- ATP6V1D (ATPase H+ transporting V1 subunit D)
- EMP1 (epithelial membrane protein 1)
- SPRR3 (small proline rich protein 3)
- GPRC5A (G protein-coupled receptor class C group 5 member A)
- ANXA1 (annexin A1)
- ITGB1BP1 (integrin subunit beta 1 binding protein 1)
- PLAC8 (placenta associated 8)
- MAP2K3 (mitogen-activated protein kinase kinase 3)
- YWHAB (tyrosine 3-monooxygenase/tryptophan 5-monooxygenase activation protein beta)
- DAPK1 (death associated protein kinase 1)
- CALR (calreticulin)
- CHPT1 (choline phosphotransferase 1)
- SPEN (spen family transcriptional repressor)
- DDX3Y (DEAD-box helicase 3 Y-linked)
- CTSB (cathepsin B)
- ZBTB18 (zinc finger and BTB domain containing 18)
- PI3 (peptidase inhibitor 3)
- HPRT1 (hypoxanthine phosphoribosyltransferase 1)
- ITM2A (integral membrane protein 2A)
